Gene set: Carmustine-16 mg/kg in Corn Oil-Rat-Bone marrow-5d
Species: Rattus norvegicus
Database: Enrichr library DrugMatrix
Set type: genes differentially expressed in rat or human cells and tissues after a compound
Resource: https://ntp.niehs.nih.gov/drugmatrix/

Up-regulated or higher (303):
Acaa2, Acp5, Acta1, Acta2, Acyp1, Adora3, Aif1, Akr1a1, Akr1c14, Anapc5, Apobec1, Apoe, Arhgap18, Asic3, Atp5f1a, Atp5f1c, Atp5mf, Atp5pb, Atp5po, Atp6v1f, Bach1, Bcap31, C1qa, C1qb, C1qbp,
C1qc, C2, Ca3, Canx, Cavin1, Cavin3, Cblb, Cbln2, Ccdc80, Ccdc92, Ccl6, Ccn2, Ccng1, Ccs, Cd14, Cd63, Cd74, Cdc42, Cdh1, Cdkn1a, Cdkn1c, Cdo1, Cela1, Chchd3, Ckm,
Clec4a3, Clta, Clu, Cndp1, Cnn2, Col4a1, Col6a1, Col6a3, Cotl1, Cox5a, Cp, Cpa3, Cstb, Ctla2a, Ctsf, Ctsh, Ctss, Cxcl12, Cycs, Dapk1, Dcn, Ddx27, Decr1, Degs1, Dhrs1,
Dlc1, Dnaja2, Dnase1l3, Dohh, Dusp2, Dusp3, Eef1b2, Eef1g, Ehd2, Esd, F5, Fabp4, Farsb, Fcgr3a, Fcgrt, Fcna, Fermt3, Fgl2, Fhl1, Fkbp1a, Fkbp5, Fmo1, Fst, Fth1, Galnt2,
Gja1, Glod5, Glul, Gngt2, Gp5, Gpihbp1, Gpnmb, Gpx3, Gpx8, Grn, Gspt1, Gsta2, Hmbs, Hmgn1, Hmox1, Hsbp1, Hspa5, Hspa8, Hspe1, Ibsp, Id3, Ifngr1, Ilk, Irf7, Itm2c,
Kank1, Kcna2, Kdelr2, Pnp, Lamp1, Lamp2, Lamtor2, Laptm5, Ldha, Ldhal1, Lgals1, Lgals3, Lgals3bp, Llph-ps1, LOC100910973, LOC120101643, Lrba, Lrp1, Lrpap1, Lum, Lyve1, Lyz2, Maf, Manf, Ebf3,
Marcks, Mdh2, Mgat3, Mgmt, Mgp, Mmp2, Mrpl17, Mrps5, Mtmr10, Mxd4, Myl11, Ndfip1, Ndufb5, Ndufb7, Ndufb8, Ndufs2, Ndufs6, Nedd4, Net1, Nin, Ninj1, Nipsnap3a, Nlgn2, Nme1, Nme2,
Nnat, Nop10, Npc2, Npm1, Nptxr, Npy, Ogfrl1, Pacc1, Pcbp1, Pcolce, Pdlim1, Pecr, Pfdn5, Pgap6, Pgk1, Pklr, Pla1a, Plac8, Plbd2, Plod2, Pnpla2, Pon2, Popdc2, Ppif, Prdx1,
Prelid1, Prf1, Prps1, Psma2, Psma6, Psmb4, Psme2, Ptpn11, Pts, Pttg1ip, Rab5if, Rad23b, Ran, Rarres2, Rasa3, Rasgrp2, Rbm3, RGD1561181, Rheb, Rhoc, Rnasek, Rnf130, Rpl10, Rpl23, Rpl29,
Rpl32, Rpl35a, Rpl6, Rps10, Rps11, Rps17, Rps19, Rps20, Rps5, Rps7-ps20, Rps8, Rpsa, Rrp7a, RT1-Da, RT1-DMb, S100a10, S100a4, S100a9, Sdf4, Selenof, Selenop, Selenow, Septin2, Septin5, Serping1,
Sh3bgrl3, Shisa5, Slc25a3, Slc40a1, Slco2b1, Slpi, Smco4, Smpd1, Smpdl3a, Snrpel1, Snw1, Snx5, Sod1, Sod2, Sparc, Spon1, Spp1, Sptbn1, Ssr2, Sulf2, Tacc3, Tacr1, Tagln, Tagln2, Taldo1,
Tceal8, Thpol1, Tln1, Tmed10, Tmem176a, Tmem86a, Tnc, Tnni2, Tns1, Tpm2, Tpm4, Tsc22d1, Tspan3, Ttyh3, Txn1, Uqcrc2, Uqcrh, Vcam1, Vdac3, Vim, Vmp1, Vps51, Vwf, Wdr1, Wdr13,
Ybx1, Zfp36l1, Zfp638

Down-regulated or lower (297):
Abcb10, Abcb6, Abtb1, Actl6a, Adprs, Akap17a, Akt2, Alad, Alas2, Alox15, Anp32a, Anp32e, Anxa1, Ap1s2, Ap2m1, Arf5, Arhgap11a, Arhgap45, Arhgdib, Arhgef18, Arl4a, Arl5c, Asns, Atg101, Atosb,
Atp5mc3, B3GNT1, Bap1, Baz1b, Bcas2, Blk, Bnip3l, Bpgm, Bst1, Btg2, Calm3, Carhsp1, Casp2, Ccdc12, Ccna2, Ccni, Cd36, Cd37, Cdc25b, Cdc45, Cdca8, Cdip1, Cdipt, Cdk1, Cdkn2c,
Cdr2, Cep85, Cggbp1, Chd3, Cib1, Ckap5, Clk3, Clk4, Cmpk2, Cmtm7, Cnot8, Cnot9, Cnp, Cnppd1, Cops4, Copz1, Cpeb4, Creg1, Ctbp1, Cxxc5, Cyb561a3, Cyb5a, Dazap1, Dennd5a, Dhrs11,
Dlgap5, Dnajc9, Dnmt1, Dus1l, Ebf1, Eif2s1, Eif5, Emb, Fancd2, Fbxo11, Fbxo7, Fbxw5, Fcmr, Fcnb, Fech, Fem1b, Flna, Fn3k, Furin, Fxr2, Gadd45a, Gata1, Gclm, Gda, Git2,
Glcci1, Gmfg, Gpcpd1, Gpsm3, Gripap1, Grk2, Gtpbp2, Gypc, H1f0, H2ax, Haus4, Hbs1l, Hdac1, Hemgn, Hip1r, Hipk1, HIST1H4B, Hk1, Hmgb2, Hmgn3, Hnrnpm, Hopx, Hp, Hp1bp3, Ifrd2,
Igfbp5, Il16, Incenp, Ip6k1, Isca1, Kat2b, Kcnn4, Kel, Khk, Kif15, Kifc1, Kmt5a, Kmt5c, Lbr, Lcn2, Lig1, Lig4, Limd2, Lmo4, LOC120102456, LOC366772, LOC685548, Lsm14a, Lsm5, Lsp1,
Luc7l2, Lyl1, Macroh2a1, Maf1, Map4k2, Med25, Minpp1, Mki67, Mknk1, Mkrn1, Mmp14, Mmp9, Mob2, Mpp1, Mpst, Mrpl18, Mrpl28, Msl2, Msrb1, Mta2, Mybl2, Myh9, Ncapd2, Ncaph2, Ndel1,
Nedd4l, Nfe2, Nkg7, Nsun2, Numa1, Nup210, Nxt1, Ostf1, Pan3, Pgls, Pglyrp1, Phf2, Phospho1, Pik3cd, Pkib, Plcl2, Polr2g, Ppp1cb, Ppp1r18, Ppp1r9b, Prc1, Prdx2, Prg2, Prph, Prr14,
Psmb3, Psmc2, Psmc4, Psmd13, Psme4, Ptp4a3, Ptpa, Ptpn18, Ptpn6, Puf60, Pum2, Rab24, Rab27a, Racgap1, Rassf5, Rb1, Rbm10, Rbm39, Rbm8a, Rexo2, Rfc1, Rfc3, RGD1564906, Rgs19, Rmnd5a,
Rnf10, Rnpep, Rpl12, Rpl39, Rps15, Rsad2, Rsbn1, Sae1, Septin1, Serbp1, Serf2, Sf3b2, Sit1, Slc16a1, Slc30a9, Slu7, Smarcc1, Snx3, Spcs3, Srgn, Srsf5, Stap1, Stk38, Stmn1, Stradb,
Strip1, Syk, Syvn1, Tardbp, Tbce, Tcp1, Tcp11l2, Tfrc, Tlnrd1, Tmcc2, Tmem131l, Tmem14c, Tmem256, Tmpo, Tomm22, Top1, Tprg1l, Tpt1, Trak2, Trim28, Triobp, Tspan8, Tuba1b, Tubb4b, Tubb5,
Txnip, Ube2b, Ube2j2, Ube2r2, Ubl4a, Ubqln4, Ucp2, Uhrf2, Urod, Use1, Uso1, Usp3, Usp32, Usp7, Vps4a, Wbp2, Wdr45, Xpo7, Ybx3, Ypel3, Ypel4, Zfand6
